GM2A
Homo sapiens, Harmonizome dataset LINCS L1000 CMAP CRISPR Knockout Consensus Signatures

GM2 ganglioside activator. This gene encodes a small glycolipid transport protein which acts as a substrate specific co-factor for the lysosomal enzyme beta-hexosaminidase A. Beta-hexosaminidase A, together with GM2 ganglioside activator, catalyzes the degradation of the ganglioside GM2, and other molecules containing terminal N-acetyl hexosamines. Mutations in this gene result in GM2-gangliosidosis type AB or the AB variant of Tay-Sachs disease. Alternative splicing results in multiple transcript variants. [provided by RefSeq, Nov 2009] (NCBI Entrez Gene Database, 2760)

Link: https://ncbi.nlm.nih.gov/gene/2760
Set type: gene perturbation
Association: gene-gene associations by differential expression of gene A following perturbation of gene B
Measurement: gene expression by L1000 assay

Increased expression (250):
C1QA, C1QB, CHI3L1, SIRT3, F13A1, RNASE1, LY96, NIBAN1, TMEM158, CD163, RTN2, TMEM176B, ACSL1, LTF, TPBG, FCER1G, BNIP3, LEF1, MS4A4A, TYMP, ARID4B, SHOX2, DYNLL1, EIF1AY, ANPEP,
CEP170, SUB1, SAMSN1, TARP, CCNA2, LSM5, PDLIM4, MT1E, CXCL14, CCL13, S100A9, CPB1, CYP1B1, FCGR2A, PSTPIP2, GLUL, LRIG1, DPYD, CFB, FYB1, IL7R, PITX3, MET, AQP9, CLPX,
HNMT, C4BPA, SERPING1, MLLT11, RHOBTB3, ABHD3, SC5D, CD209, NCKAP1, ZBTB18, RHOB, RGL1, CCL4, PGGHG, DLK1, CSF2RB, CCR1, TRIB2, TCTA, C1S, COL6A3, GMPR, GCA, MCTP1, CADM1,
MCFD2, GNG10, PTPRK, MAGEA3, CPM, H1-0, ITGAM, PRKAR1A, CPA3, CPVL, AVL9, CD84, ADCY7, NTRK2, FCGR3B, GPNMB, KDM5D, SECISBP2L, SLC19A2, KLHL2, PRF1, SEMA3C, LILRB2, STC2, CDK17,
SLC1A3, GIMAP6, BASP1, HSD11B1, MICAL2, RPS4Y1, MRPS30, APLP2, CTSZ, PLTP, PRKAR2B, MERTK, CTNNAL1, KCNJ2, VEGFA, G0S2, RAPGEF2, RNF19B, SPRY2, COL4A1, MT1X, LAMP2, ELAPOR1, CCL18, KIF5B,
KRAS, SLC7A8, WBP2, ALOX15B, GLS, TMED5, TYROBP, A2M, ADAM9, LYST, HNRNPH2, CNN3, FSTL1, SUPV3L1, RANBP6, SLCO2B1, DMXL2, AIF1, SPON2, NECTIN3, ERBB2, ZFP36L1, KAT2B, CCL20, SACS,
HSD17B6, IFITM2, AKAP8, PKN2, TIMM9, MAN2A1, SERPINA1, PDGFD, COPS7A, CSRP1, FPR1, C5orf22, MEIS2, GRSF1, RPIA, STAG2, KLHDC10, HMGCS1, CTSL, PDE4A, NPTN, TVP23B, NUP50, TRIO, TBC1D16,
PPM1A, STAB1, S100A8, TSPAN4, CAPRIN2, ATXN7, IL2RB, GPR88, BEX3, SLC75A1, VWF, MLF2, TGFBI, IDO1, SOS2, SFRP1, AASDHPPT, ATP8A1, MYBPC1, DRAM1, DPM3, XCL1, TBX3, RNPS1, AZF1,
GPI, BCL6, UBE4A, USP32P2, NPY, NUPR1, KLF7, APOD, LDLRAD4, NID1, NEK7, INPP4B, ECHDC2, DKK1, MPP1, SMG7, C1R, ACSL5, CD302, BAHCC1, RAB5B, NAV3, MGAT2, CCL2, CCL8,
NPM3, MMP7, TPSAB1, TPD52L2, ENPP4, NEMF, S100A2, ZNF217, FKBP1B, GSTT2, SACM1L, BCAT2, C5AR1, CAMK1, ANK2, SLC25A46, TMEM131L, PYROXD1, SLC46A3, SLA, EFHD2, SERPIND1, MT1G, CHN2, CFI

Decreased expression (250):
NEBL ADGRG6 SPINT2 NPIPB3 WFDC1 EPCAM AKR1B10 NVL AKR1C3 PCNA U2AF1 CXADR RAB11FIP1 FERMT1 BAMBI CCNB1 F2RL1 PLK1 KLF6 ERAP2 THBS2 NPTX2 TFF1 LTA4H EIF2S3
FGFR3 MEF2C UCHL1 PITX1 GMDS AHCY COL9A3 TCEAL2 TKTL1 SPARC SNHG32 GPX2 TRIM16 ITM2C KRT20 PTGIS BHLHE41 GDI2 NQO1 ADD3 GRB14 NPR3 CDC42 ATP5F1C ASH2L
MAST4 HTRA1 S100A7 ACTG2 CARHSP1 RPS14P3 CYBA RPP40 STX7 DDR2 PPFIBP2 PDE4B DMTF1 STK10 CD200 CA2 BCL11A PDCD4 CYB5A ESRP1 ATP5MC2 VNN1 SLC25A6 DNAJC7 NR0B1
KCNJ16 CLDN7 HPCAL1 DTX4 EIF3K TFDP1 PUF60 PWP1 CAMK2N1 RIOX2 CA9 SRSF7 ANXA13 CDH1 COG7 TBCB LRP4 AP1M2 SPON1 NPM1 GUCY2C RBBP4 ZNF395 RARRES1 PLPBP
RMND1 INAVA MUC2 FGFR1 MUC5AC SCNN1A TNS3 THBS1 PROM1 MKKS MYRF USH1C CALML5 SRPRB NAGK CD79B MBOAT7 ERP29 MAL ALDH5A1 CDK2AP2 SLC3A1 NQO2 HIGD2A ZNF185
INA RAB25 FOXC1 ABCG2 DLST CYP24A1 HS3ST1 PNO1 XPO7 TUBB2A ORC1 RXYLT1 ALDH1A1 PCSK1N ABLIM1 SLC12A2 PSCA LASP1 DNTT TRMT2B CNTN1 C7 AKR1A1 SLC38A1 COPA
BLMH HNRNPF GATC PHF11 EIF4EBP1 ADAM28 BLNK HILPDA TRAF4 NHERF1 CD34 H1-10 TMED9 LMCD1 ZNF207 LEFTY1 PRMT1 CCNB1IP1 NOP56 AP1S1 ASPN MPHOSPH8 CYP3A5 NXT1 COL11A1
CRIP2 ITGA6 PSMA7 EIF5 CRIP1 QRSL1 LTB DNAJC1 ZNF721 ID3 KAT6A BRINP3 SGCG FCN3 METRN GYPC COL10A1 MZT2A ACP1 HLA-DMB DLL3 IKBKE SH3YL1 WNT4 FXYD2
GINS1 VDAC2 SLC1A1 EPS8L2 WIF1 POLR2I ARHGAP15 CCK SERPINB5 PSMB8 VCP CTSS RFNG CD83 MRPS18B ANO10 IDH3B SPOCK2 LITAF RRBP1 TGIF2 NLRP2 DMAC2L POU4F1 MRPL18
EIF3I RAB21 RPS5 PSMB9 B4GALT6 COMMD3 LARS1 CIAO3 MPO BAALC FCGBP GTF2H3 COLEC11 JAM2 SIRT5 CSNK1A1 COXFA4L2 KRT8 AK4 TCP1 BPHL ABCG1 XIC VAPB SLC38A2
